# Bi-Directional Mesenchymal Transit Msctac GSE109876 1

Organism: Mus musculus
Source: Enrichr library RNAseq Automatic GEO Signatures Mouse
Set type: genes differentially expressed between conditions of a GEO RNA-seq study

Up-regulated or higher (250):
Dnah2, Mvp, Slc12a2, Boc, Sgms1, Dennd3, Negr1, Relb, Slc16a7, Thsd7a, Fry, Jag1, Insrr, Tpm2, Adarb1, Prss23, Or2y7, Prkch, Zim1, Ctla2a, Klhl29, Trim47, Fgd5, Gm10052, Dmd,
Ntn1, Extl1, Per3, Olfml2a, Axl, Itga11, Map3k7cl, Angpt2, Usp17la, Tgfbr3, Stab1, Arid5a, Tm6sf1, Podxl, Ltbp2, Pde2a, Notch3, Aldh1a3, Myom1, Lama5, Lama2, St6galnac5, Ccdc9b, Penk, Tgm2,
Sned1, Spock1, Thbs3, Tagln, Gldn, Bmp6, Pkd1, Ca5b, Abca3, Krt18, Trpm5, Cebpb, Apoe, Col18a1, Plce1, Shisa2, Col9a1, Col8a1, Nrsn2, Rcsd1, Myh11, Nfasc, Plpp3, Pcdhb16, Inpp5d,
Jade2, Itgb5, Sfxn4, Kcnma1, Zbtb4, Gpr37, Rspo1, Rasgrf1, Gm14226, Tbc1d4, Timp3, Cdh13, Vcam1, Tulp1, Mical2, Kcnb1, Slc1a3, Adnp, Foxc2, Grin2b, Cavin1, Kcna5, Trpm4, Ptprb, Mdga1,
Pltp, Bhlhe40, Dync1i1, Kif5a, Foxf2, Hmgcs2, Usp29, Klf7, Hmcn1, Nrp1, Ifitm10, Txnip, Cbfa2t3, Serpina1b, Dio3, Rgs5, Cacna2d2, Cacna1h, Speg, Radil, Angpt4, Xirp1, Heyl, Dock9, Eln,
Mpped2, Fbln5, Rora, Mab21l1, Oaz1-ps, Ehbp1l1, Sparcl1, Stc2, Lsp1, Acacb, Zfp853, Tnfaip8, Nos1, Crebl2, Cyp26b1, Tnfsf12, Gcnt2, Slc6a6, Bhlhe41, Sncaip, F13a1, Erg, Cd300a, Lratd1, Rrm2b,
Zkscan16, Itpk1, Rhbdf2, Wfikkn2, Pla2g7, Ppfibp1, Plxna4, Ltbp4, Mrc1, Mchr1, Lepr, Lamb2, Cd33, Phactr1, Krt8, Rimbp2, Baiap2, Scara5, Tns2, Ccnd2, Smoc2, Fap, Pcdh10, Ephb6, Grem2,
Kctd12, Tcte2, Epas1, Hlf, Mmrn2, Snhg11, Fndc1, Kif1a, D630003M21Rik, Zfp871, Mtcl1, Grem1, Lrrc7, Flt4, Angpt1, Avpr1a, Cxcl12, Ldlrad4, Unc13b, Ntrk3, Smoc1, Foxp1, Tspan11, Colec12, Diaph2, Foxd2,
Dock6, Gnao1, Slco1a4, Hif3a, Per1, Ddrgk1, Cpm, Ebf1, Mylk, Atp8a1, Gask1b, Ccdc88c, Dpep1, Gria4, Nrip2, Igfbp3, Ccn2, Lamc3, She, Numbl, Ace, Per2, Tspoap1, Nos3, Thbs4,
Thsd4, Cspg4, Col4a6, Nfkbiz, Gm8956, Prr16, Sema3g, Foxc1, Mmp9, Ccdc80, Lrig3, Vwf, Plxdc2, Zfpm1, Lrig1, Kcnj2, Stx1b, Nell1, Sfrp2, Igf2, Igfbp5, Ceacam1, Rusc2, Zrsr2-ps1

Down-regulated or lower (250):
Bard1, Lmnb2, Cdt1, Ncapd2, Tubb5, Sgk3, Actl6a, Mcm5, Kank1, Alkbh1, Snap91, Tmcc3, Ptn, Mlec, Atic, Sec23b, Impdh2, Cdca2, Espl1, Gart, Gatad1, Prep, Tubb6, Nuf2, Bend3,
Hmgb3, Abca4, Cenpa, 2700099C18Rik, Prdm1, Cdc25a, Cdk1, Pimreg, Selenoh, Kdsr, Cndp2, Ywhae, Racgap1, Timeless, Rwdd1, Kif20a, Pcolce, Ipo11, Prmt3, Hunk, Rps23, Npm1, Scara3, Ndc80, Arf6,
Ogdhl, Sh3bgrl2, Ank3, Ccdc86, Chaf1a, Hnrnpll, Mcm2, Pabpc1, Dnajb11, Cdca3, Mcm3, Kif18b, Set, Ran, Gria3, Rrm2, Suv39h1, Exoc5, Cnot6, Naca, Ipo5, Pck2, Ca2, Mpped1, C1galt1,
Prc1, Baz1a, Rpl14-ps1, Incenp, Aox3, Cdca7l, Pclaf, Gm13237, G2e3, Mcm7, Wdr12, Tubb4b, Cbx1, Kctd9, Txnrd1, Gja1, Tpx2, Hnrnpk, Rab23, Emilin2, Arrb1, Rpf1, Gars1, Dpysl3, Ctps1,
Vrk1, Pus1, Rpl29, Pole3, Mbd3, Kif22, Pola2, Lum, Syt9, Slc35b2, Etv4, Ska2, Eif3e, Pkdcc, Gng2, H2ax, Ncbp3, Cggbp1, Pcyt1a, E2f3, Uck2, Ca12, Nell2, Raver1, Parp2,
Bex2, Gm10146, Tdrd7, Hnrnpa1, Abce1, Slc7a5, Satb1, Sp6, Hirip3, Birc5, B230219D22Rik, Gm13092, Tcp1, Rassf2, Il17rd, Itga4, Fen1, H1f0, Pxylp1, Lrrc42, Hnrnpab, Snrpa1, Gm15500, Mettl8, Msx2,
Nmnat2, E2f7, Eif4a3, Galm, Zwilch, Cyb561a3, Spag5, Hapln1, Tacc3, Nup62, Cbx2, Ppp1ca, Mycn, Cct3, Aurka, Chn1, Stmn1, Mrps30, Top3a, Klhl8, Casp3, Atp5f1a, Anp32b, Nasp, Odc1,
Brix1, Rbp1, Usp14, Cdca7, Etv5, Me2, Tfdp1, Cebpz, Haus7, Ube2j2, Sgms2, Lrrc15, Rpl18a, Spry2, Notum, Acp3, Rcc2, Tank, Pole, Snrpc, Kifc1, Wee1, Ostc, Serf1, Polb,
Spry4, Prokr2, Rpa1, Smpd3, Raver2, Selenoi, Rell1, Hmgn2, Fign, Ints14, Psrc1, Eef1b2, Dhdds, Sall3, Dusp6, Hmgb2, Mrpl13, Dut, Cxcl14, Gabpb1, Neil3, Foxd1, Ube2c, Lap3, Mrpl52,
Rad54b, Knstrn, Gm5641, Adamts19, Ppp1r14b, Ankle1, Gm15459, Lsm6, Frmd5, Slc13a5, Ccnf, Larp7, Sbk1, Top2a, Dtl, Cip2a, Bambi, Cacybp, Lmo1, Msh2, Kif15, Zfp965, Taf5l, Tbc1d16, Smyd2

Study: GSE109876
